Lapatinib ditosylate_SNU-423
Homo sapiens, Harmonizome dataset Tahoe Therapeutics Tahoe 100M Perturbation Atlas

Lapatinib ditosylate perturbation in SNU-423 cell line (Tahoe Therapeutics)

Set type: drug perturbation
Association: gene-drug perturbation associations by differential expression of gene following drug perturbation
Measurement: gene expression by RNA-seq

Increased expression (100):
- GAPDH (glyceraldehyde-3-phosphate dehydrogenase)
- KCNMA1 (potassium calcium-activated channel subfamily M alpha 1)
- HIVEP2 (HIVEP zinc finger 2)
- IGFN1 (immunoglobulin like and fibronectin type III domain containing 1)
- TRIO (trio Rho guanine nucleotide exchange factor)
- MT2A (metallothionein 2A)
- IGFBP3 (insulin like growth factor binding protein 3)
- RPS12 (ribosomal protein S12)
- ZMIZ1 (zinc finger MIZ-type containing 1)
- PDE10A (phosphodiesterase 10A)
- GBE1 (1,4-alpha-glucan branching enzyme 1)
- COL6A3 (collagen type VI alpha 3 chain)
- FTH1 (ferritin heavy chain 1)
- HDAC9 (histone deacetylase 9)
- NDRG1 (N-myc downstream regulated 1)
- NAV2 (neuron navigator 2)
- GRIN2A (glutamate ionotropic receptor NMDA type subunit 2A)
- PLOD2 (procollagen-lysine,2-oxoglutarate 5-dioxygenase 2)
- CD44 (CD44 molecule (IN blood group))
- IQCJ-SCHIP1 (IQCJ-SCHIP1 readthrough)
- RND3 (Rho family GTPase 3)
- MYH9 (myosin heavy chain 9)
- MACF1 (microtubule actin crosslinking factor 1)
- EEF2 (eukaryotic translation elongation factor 2)
- BACE2 (beta-secretase 2)
- VEGFA (vascular endothelial growth factor A)
- NHS (NHS actin remodeling regulator)
- RPS3 (ribosomal protein S3)
- PPARD (peroxisome proliferator activated receptor delta)
- MAGI2 (membrane associated guanylate kinase, WW and PDZ domain containing 2)
- SPTBN1 (spectrin beta, non-erythrocytic 1)
- GLIS3 (GLIS family zinc finger 3)
- CADM1 (cell adhesion molecule 1)
- SMAD3 (SMAD family member 3)
- P4HA1 (prolyl 4-hydroxylase subunit alpha 1)
- AGAP1 (ArfGAP with GTPase domain, ankyrin repeat and PH domain 1)
- ERO1A (endoplasmic reticulum oxidoreductase 1 alpha)
- RPL26 (ribosomal protein L26)
- RFX3 (regulatory factor X3)
- AFF3 (ALF transcription elongation factor 3)
- STC1 (stanniocalcin 1)
- FRMPD4 (FERM and PDZ domain containing 4)
- CDH13 (cadherin 13)
- HSP90AB1 (heat shock protein 90 alpha family class B member 1)
- KYNU (kynureninase)
- EEF1A1 (eukaryotic translation elongation factor 1 alpha 1)
- FMNL2 (formin like 2)
- RUNX1 (RUNX family transcription factor 1)
- SQSTM1 (sequestosome 1)
- RBFOX1 (RNA binding fox-1 homolog 1)
- PHLDA1 (pleckstrin homology like domain family A member 1)
- LAMC1 (laminin subunit gamma 1)
- ARRDC3 (arrestin domain containing 3)
- PPP1R15A (protein phosphatase 1 regulatory subunit 15A)
- ITGA2 (integrin subunit alpha 2)
- ADM (adrenomedullin)
- GADD45B (growth arrest and DNA damage inducible beta)
- GOLGB1 (golgin B1)
- INTS6 (integrator complex subunit 6)
- TNFAIP3 (TNF alpha induced protein 3)
- SIPA1L1 (signal induced proliferation associated 1 like 1)
- RPS8 (ribosomal protein S8)
- BNIP3 (BCL2 interacting protein 3)
- RBCK1 (RANBP2-type and C3HC4-type zinc finger containing 1)
- CITED2 (Cbp/p300 interacting transactivator with ED-rich tail 2)
- RPL37A (ribosomal protein L37a)
- NEDD4L (NEDD4 like E3 ubiquitin protein ligase)
- CCBE1 (collagen and calcium binding EGF domains 1)
- AKAP12 (A-kinase anchoring protein 12)
- HERC4 (HECT and RLD domain containing E3 ubiquitin protein ligase 4)
- LRRFIP1 (LRR binding FLII interacting protein 1)
- SCD (stearoyl-CoA desaturase)
- ABTB3 (ankyrin repeat and BTB domain containing 3)
- GPC6 (glypican 6)
- HMGA2 (high mobility group AT-hook 2)
- MLPH (melanophilin)
- NFATC2 (nuclear factor of activated T cells 2)
- FNIP1 (folliculin interacting protein 1)
- RPL6 (ribosomal protein L6)
- MT1X (metallothionein 1X)
- RPL13A (ribosomal protein L13a)
- PRELID2 (PRELI domain containing 2)
- ITPR3 (inositol 1,4,5-trisphosphate receptor type 3)
- EPB41L2 (erythrocyte membrane protein band 4.1 like 2)
- MCL1 (MCL1 apoptosis regulator, BCL2 family member)
- STC2 (stanniocalcin 2)
- HLA-A (major histocompatibility complex, class I, A)
- FAM219A (family with sequence similarity 219 member A)
- LOX (lysyl oxidase)
- SOD2 (superoxide dismutase 2)
- DUSP10 (dual specificity phosphatase 10)
- VAC14 (VAC14 component of PIKFYVE complex)
- EPHA6 (EPH receptor A6)
- UBE2O (ubiquitin conjugating enzyme E2 O)
- P4HB (prolyl 4-hydroxylase subunit beta)
- RPS2 (ribosomal protein S2)
- CDK19 (cyclin dependent kinase 19)
- RAB7A (RAB7A, member RAS oncogene family)
- ATXN1 (ataxin 1)
- ZHX2 (zinc fingers and homeoboxes 2)

Decreased expression (100):
SPARC, PTMA, FRMD4A, IER3, FTL, FN1, ITGB1, TMSB10, NAMPT, MARCKS, VIM, VCL, PNRC1, RPLP1, TPM4, COL1A1, PARP14, HSPA5, STAT1, RRBP1, TOP2A, PHLDB2, RPS4X, TFPI, BICC1,
RPS6, GNAS, P4HA2, SEPTIN7, ABCA1, PLIN2, IFIT3, YWHAZ, RPS24, ARPC2, KPNB1, ZMYND8, RTN4, RIGI, CALD1, SFTPA2, KIF4A, CLIC4, OSMR, ACSL4, PTPN12, DCBLD2, QKI, UGCG, BTG1,
ATRX, COL1A2, NUCKS1, MX1, TXNRD1, MAP4, FRMD5, SP100, NCOA7, ZNFX1, KLHL5, DLG1, ENO2, SLC38A1, DIAPH3, ACBD3, HIF1A, EXT1, DDX17, CTSD, DEK, PALLD, PNISR, SBF2, NFE2L2,
TM9SF3, FBXO32, DIAPH2, IFI16, IFIT2, TAX1BP1, TPM1, HSPD1, ANKIB1, IFIH1, RPS19, EIF2AK2, RBM25, TUBB, NF1, IFITM3, EDIL3, NFAT5, TMSB4X, CAVIN1, BIRC6, TAS2R14, ACTG1, RPL32, CENPF
